TNP-470
Homo sapiens, Enrichr library LINCS L1000 Chem Pert Consensus Sigs

Set type: genes differentially expressed after treatment with a drug or compound
Resource: https://maayanlab.cloud/sigcom-lincs/#/Download

Up-regulated or higher (248):
PLEKHO2, PLD3, SCGB1A1, RTN3, DEPP1, EDN1, MAGEA1, HOXC10, HSPA9, CRP, LHFPL2, EPHA3, DAB2, DNAJB1, P3H2, MTA1, LY6E, ZKSCAN1, LBP, BICC1, THBS2, DDIT4, HSPA8, HSPH1, FSTL3,
ANPEP, FSD1, LPAR1, ST18, CEACAM8, ITGB6, AKR1C3, GPX2, COL5A1, ALB, SLPI, LOX, ITGA5, CRTC3, SLCO3A1, ACP5, AQP9, RHOB, SUPV3L1, CHI3L1, DHRS3, DSE, JCHAIN, IPO13, SLC7A11,
BHMT2, FXYD5, CXCL5, PVALB, PIR, SQSTM1, FAH, CFH, CYP4F3, LGALS3BP, UGT2B4, CDA, CLU, C4BPA, SFTPB, IL1R2, C1QA, PIEZO2, BNIP3, SLC7A8, TF, MZB1, HP, FGA, ABCB6,
TMEM176B, ACSL4, SMCO4, CSTA, HERPUD1, NEFM, SLC11A1, ADA2, FZD2, MRPS30, KRT17, NNMT, GSTA1, RIT1, SLIT2, SLC15A3, CTSD, TGM2, GSR, UBA1, PRDX6, CCR1, PLPP2, GAL, GABARAPL1,
OLR1, PRKAA1, GSTP1, KIAA0930, PCOLCE, CAVIN3, CSRP1, CUX1, CES1, TLR4, ADM, ATP9A, GALNT14, DNASE1L1, STK17B, KCNJ15, FKBP11, TSC22D1, IVNS1ABP, NDFIP1, KMO, KCTD12, SH3BGRL3, PGD, HSPA6,
PCNA, TIMP1, VTCN1, PTHLH, AXL, CD40, MN1, ASNS, HMG20B, CD52, HMGCS2, PRAME, TNFRSF17, DCSTAMP, ARAP1, FMO3, ME1, MLLT11, TALDO1, COL4A5, PRSS21, DAAM2, AMIGO2, COL4A2, STC1,
AKR1C2, GLA, GCLM, LAMB3, PNPLA6, CTSZ, CFB, BGN, SHB, EGFL6, PKM, EXT1, VCAN, BPI, DPYD, ARCN1, FCER1A, IGFBP6, SCARB2, NQO2, C5AR1, RRBP1, NPL, GABRE, CFD,
NOTCH1, MAGEB2, HMOX1, ZNF586, ABCC1, TLE4, BTBD3, PIP, MAGEA12, CYTIP, VOPP1, MAGEA3, BAG3, IFI30, SC5D, KYNU, DEFB1, PUF60, CHST15, ELMO1, FGG, TBL1X, KRT18, NTS, MAP4K4,
SERPINE2, UGT2B28, AKR1C1, ACVR1B, LIMCH1, ENG, SPINK1, FGB, GPI, GNAS, FXYD2, CD14, FTH1, ITGBL1, FGR, MCOLN1, CEBPB, ALDH3B2, F5, INHBA, CYB5R2, MAGEA6, TGFB1, G6PD, PDGFD,
PFKFB3, SOD1, ALDH8A1, NDRG1, PCOLCE2, SNX7, SH3TC1, TXNRD1, SLC12A2, NID2, SIX2, GPX4, SPATS2, EFNA1, HTATIP2, DEPTOR, COXFA4L2, SERPINA1, YWHAE, SLC3A1, SLC7A7, UCHL1, TDO2

Down-regulated or lower (246):
ABAT ACADM ACAT2 ACTA1 ADIRF ANKRD46 APOLD1 ARHGAP29 ARHGEF6 ASCL1 ATG3 ATP2B4 BCHE BIRC5 BPHL BTN3A2 CALML5 CAP2 CARHSP1 CAST CCK CCN1 CCN2 CCNB1IP1 CD320
CDC20 CDH1 CDKN1B CELF2 CENPF CEP57 CHCHD7 CHL1 CHN2 CHRDL1 CLCA1 CLDN1 CLIC3 CLIC4 CORO1A CREB3L1 CRNN CXADR DAAM1 DCHS1 DEFA5 DEK DES DFFB DIP2C
DLD DLGAP5 DMD DNAJB6 DSG1 EFNB2 EGR3 EIF3M ELF3 ENO3 ENOPH1 ENPP1 EPHA4 ERI2 ESR1 ESRP1 ETV1 EZR F2RL1 FABP4 FAM107A FAM3C FCGBP FGF13 FILIP1L
FOSB GDPD3 GLDC GPHN GPM6B GPSM2 GREB1 GYPC HIRIP3 HLF HMGB2 HMMR HOMER1 HOPX HPGD IARS2 IER2 IGFBP5 IL1B INAVA IPO7 IRS1 ISG15 IVL JUN
KAZN KCNF1 KLF10 KLF2 KLF6 KRAS KRCC1 KRT16 KYAT3 LAMP5 LGALS1 LGALS3 LMO3 LMO4 LPP LRIG1 LSM5 LY6D MATN2 MCCC1 MELK MLPH MRPL57 MRTFB MT1E
MT1F MT1G MT1H MT1HL1 MT1M MT1X MXRA7 MYBL1 MYC MYH3 MYO5C NCKAP1 NDUFA5 NKG7 NMI NPIPB3 NPTX1 NPTXR NPY NR1D2 NRN1 NT5E P2RY14 PALLD PCP4
PDE9A PDLIM3 PECR PEG3 PHKG2 PHLDA1 PI3 PIK3CD PITPNC1 PKIA PLAU PLEKHJ1 PLGRKT PLN PLS1 PMEL PMP2 POSTN PRUNE2 PSMD2 PTCH1 PTGER3 PTPRN2 PTTG1 PXMP2
PYCARD RAB25 RAMP1 REG1A RELB RGS17 RIOX2 RMND1 RNF138 RNF144A RNF167 RRAS2 RRP12 RRS1 S100A14 S100B S100P SAMD4A SATB2 SCAND1 SCEL SCUBE2 SDHAF3 SERPINB7 SERPINB9
SH3YL1 SLC19A2 SLC24A3 SLC25A11 SLC4A4 SLC75A1 SMPX SNRPD1 SNRPE SPAG16 SPARCL1 SPINK5 SPRR1A SPRR1B SPRR2B SPRY2 SST ST3GAL5 SUCLG2 TAGLN2 TCIM TFF3 THBS1 THBS4 TIMM9
TJP2 TM7SF2 TMEM100 TMOD1 TMPRSS11E TRAPPC6A TRH TRPM4 TSPAN12 TUBB2A TXNDC9 TYR TYRP1 UBE2C UBL3 UST VGF WEE1 WWTR1 ZIC1 ZNF512B
